Organism: Homo sapiens
Source: Enrichr library LINCS L1000 Chem Pert
Set type: genes differentially expressed after treatment with a drug or compound
Resource: https://clue.io/

Up-regulated or higher (3):
- ADCYAP1 (adenylate cyclase activating polypeptide 1)
- CLDN7 (claudin 7)
- PTK2B (protein tyrosine kinase 2 beta)

Down-regulated or lower (10):
- CDC14B (cell division cycle 14B)
- BCL11A (BCL11 transcription factor A)
- CD27 (CD27 molecule)
- TMEM230 (transmembrane protein 230)
- EYA2 (EYA transcriptional coactivator and phosphatase 2)
- ALDOA (aldolase, fructose-bisphosphate A)
- CLEC1B (C-type lectin domain family 1 member B)
- APMAP (adipocyte plasma membrane associated protein)
- IMPDH1 (inosine monophosphate dehydrogenase 1)
- HLA-DRA (major histocompatibility complex, class II, DR alpha)

Gene set: CPC006 A375 6H-t5345967-160.0
